LJP006 LNCAP 3H-WYE-125132-0.12
Homo sapiens, Enrichr library LINCS L1000 Chem Pert

Set type: genes differentially expressed after treatment with a drug or compound
Resource: https://clue.io/

Up-regulated or higher (33):
- MEF2C (myocyte enhancer factor 2C)
- FEZ1 (fasciculation and elongation protein zeta 1)
- ALDH1A3 (aldehyde dehydrogenase 1 family member A3)
- VNN1 (vanin 1)
- DUSP6 (dual specificity phosphatase 6)
- CXCL14 (C-X-C motif chemokine ligand 14)
- PTN (pleiotrophin)
- AGL (amylo-alpha-1,6-glucosidase and 4-alpha-glucanotransferase)
- WWTR1 (WW domain containing transcription regulator 1)
- ARID5B (AT-rich interaction domain 5B)
- SLC5A3 (solute carrier family 5 member 3)
- DDX3Y (DEAD-box helicase 3 Y-linked)
- RERE (arginine-glutamic acid dipeptide repeats)
- CERS6 (ceramide synthase 6)
- SRSF7 (serine and arginine rich splicing factor 7)
- DKK3 (dickkopf Wnt signaling pathway inhibitor 3)
- HLA-DQA1 (major histocompatibility complex, class II, DQ alpha 1)
- CD58 (CD58 molecule)
- NFIB (nuclear factor I B)
- TM4SF1 (transmembrane 4 L six family member 1)
- KAT6B (lysine acetyltransferase 6B)
- TXNIP (thioredoxin interacting protein)
- IGFBP7 (insulin like growth factor binding protein 7)
- ARL4C (ARF like GTPase 4C)
- PLAT (plasminogen activator, tissue type)
- HDAC9 (histone deacetylase 9)
- ADD3 (adducin 3)
- DACT1 (dishevelled binding antagonist of beta catenin 1)
- ARMCX2 (armadillo repeat containing X-linked 2)
- TACSTD2 (tumor associated calcium signal transducer 2)
- FST (follistatin)
- IRS2 (insulin receptor substrate 2)
- NPTX2 (neuronal pentraxin 2)

Down-regulated or lower (29):
ADH1B, ADIPOQ, ALDH1A2, CD69, CDC25A, CHGB, DDIT4, EEF1A2, FABP4, FAS, FOLR1, GCH1, GRIA2, IGFBP5, JMJD6, MAT2A, MMP12, PGAM1, PIK3C2B, PKM, PPIF, RAB5IF, RAD51C, SERPINA1, SLC7A11,
SNAP25, TNFRSF21, TSPAN13, XIST
